Organism: Homo sapiens
Source: Enrichr library LINCS L1000 Chem Pert
Set type: genes differentially expressed after treatment with a drug or compound
Resource: https://clue.io/

Up-regulated or higher (125):
AAK1, ABCE1, ABL1, ACBD3, ACSBG1, AFF1, ALDH1L1, ALDH8A1, ANAPC5, ANK2, ANXA2P1, ANXA2P2, APIP, APOE, ARHGAP28, ARHGAP33, ARHGAP35, ARL4A, ATF1, ATP6V0A2, ATP6V1G1, BATF, BCKDHB, BTF3P11, CA12,
CACYBP, CALY, CAPN9, CASC3, CBFA2T2, CBLL1, CCDC177, CCDC30, CCDC91, CCL17, CD36, CDC20, CDK2, CDS2, CEP83, CFAP45, CFLAR, CHMP4A, CHRDL1, CLCN7, CLEC7A, CLPX, CYLD, CYP2E1, DCAF6,
DDB2, DDX31, DECR2, DGCR6L, DIDO1, DLGAP4, DNAJC9, DSG2, DTX2, ENTREP3, EP400, EPS15L1, FAM163A, FOXC2, FOXM1, FUBP1, FZD9, GGCX, GMNN, GNB5, GNL3L, GPR12, GRIK1, GTF3C1, HBB,
HERC5, HMOX1, HNRNPH3, HSPA1L, HUNK, HUS1, IFT122, IGF1R, IGHM, IL20RA, IL22RA1, IMP4, ITCH, ITGA2, JAG2, JMJD7, KCNK5, KCNMA1, L1CAM, LAMB4, NABP1, NAXD, NOTCH1, NPR1, NR1H2,
NR4A3, NSUN5, NTRK2, NUS1P3, OPRM1, PIH1D1, PREPL, RECK, RELB, SLC26A1, SLC27A3, SOS2, STXBP1, SUGCT, TALDO1, TANC2, TAPBPL, TAX1BP1, TCF12, TDRD3, TMT1A, TP53BP1, UBQLN2, WSB1, ZNF329

Down-regulated or lower (72):
ABCA4, ABHD2, ADRB3, AHNAK, AICDA, AKR1C1, ANKLE2, ANXA3, APC2, ARHGEF2, ARL1, ASMT, ATP5MJ, ATP6V1D, BABAM2, BCL6, BGN, BLNK, BLOC1S1, BMERB1, BSPRY, C2, CACNA2D1, CALML4, CCNC,
CDC42BPA, CDKL5, CHST3, COL10A1, COL11A1, COL11A2, COL4A6, COL5A1, CSPG5, CTBS, CYP2A6, CYP4F11, DAXX, DDX5, DIAPH1, EID1, EIF4G1, ERN1, FAM215A, FKBP1A, FXYD3, GAP43, GATA3, GPX7, GRIN1,
GRN, GTPBP4, HES1, HESX1, HMG20B, IKBKE, INPP1, JMJD6, MELK, NMT1, NUP62, OXCT1, PRUNE1, PTPRC, SPDL1, STAT5B, SYNRG, TIMM9, TWF2, UTP25, ZNF783, ZNHIT2

Set: CPC006 A375 24H-BRD-K60219430-10.0
